# BRD-A83326220_-666_MCF7_24.0_h_10.0_um

Organism: Homo sapiens
Source: Harmonizome dataset LINCS L1000 CMAP Signatures of Differentially Expressed Genes for Small Molecules
Set type: small molecule perturbation
Association: gene-small molecule associations by differential expression of gene following small molecule perturbation
Measurement: gene expression by L1000 assay

Increased expression (119):
1060P11.3, AAK1, ABCC3, ABHD4, ADM, AKAP8L, AKR1B10, AKR1C1, AKR1C2, AQP3, ASNS, ATF3, ATP1B1, BHLHE40, CAPN2, CD44, CEBPG, CHAC1, CLCN4, COL6A1, COL6A2, COXFA4L2, CTSL, CXCL8, DDIT3,
DDIT4, DKK1, DNAJB2, DUSP1, DUSP4, DUSP5, EDEM1, EGLN3, ELL2, EMC3, EPHA2, FN1, FOSL1, FOSL2, FOXD1, G6PD, GABRE, GADD45A, GCLC, GRB10, HBEGF, HMOX1, HOMER3, HPCAL1, HSPA6,
IDS, IFRD1, IL1R2, ISG20, JUN, KDM3A, KLF6, KRT6A, KRT6B, LBH, LYPD1, MAFF, MAFG, MAP1LC3B, MCL1, ME1, MICAL2, MYO10, NEFL, NFIL3, NIBAN1, P3H2, P4HA2, PDGFA, PERP,
PHLDA1, PHLDA2, PLEC, POPDC3, PPP1R15A, PSAP, RAP1GAP, RBMS1, RGCC, RIOK3, RND3, S100A9, S100P, SAT1, SDC4, SFN, SLC2A1, SLC48A1, SLC7A11, SMAD3, SMOX, SOX9, SQSTM1, STX1A, TBX2,
TES, TESK1, TGFBI, TIMM22, TIMP2, TNFRSF12A, TPM4, TPP1, TRIM29, TSKU, TUBB2A, TXNRD1, UCHL1, UPP1, VEGFA, WDR45, YPEL5, ZNF91, ZYX

Decreased expression (203):
ADH1B ADI1 AGR2 AHR AOX1 ARMCX1 ARMCX2 ASCL1 ASF1B ASPM ASRGL1 ATAD2 BCHE BIRC5 BRCA1 BUB1 C2CD5 C3 C7 CASP6 CCNA2 CCNB2 CCND1 CCNF CD200
CDCA4 CDK1 CENPA CENPF CENPN CEP15 CEP55 CFB CFI CHEK1 CHEK2 CHRDL1 CILP COL3A1 COQ2 CPE CTSK CXCL12 DBI DCK DCN DCPH1 DHFR DLGAP5 DNA2
DNAJC12 DPYD DSCC1 DUT E2F8 EBP EDNRA ESD ESPL1 ESR1 FAM111A FAM234B FANCI FBXO5 FDFT1 FEN1 FHL1 GFRA1 GINS1 GINS2 GNPTAB GREB1 GSTM3 GTSE1 H2AZ2
HADH HEBP1 HELLS HMGB2 HMGN3 HMMR HNRNPD HOXC6 HS2ST1 IFI6 IFIT1 IFITM1 IFITM2 IFITM3 IGF1 IGFBP5 ISG15 ISOC1 ISYNA1 ITGB3BP JCHAIN KIF11 KIF14 KIF15 KIF18B
KIF20A KIF23 KIF2C KIF4A LEPR LGALS3BP LMNB1 LUM LXN MAD2L1 MATN2 MCM10 MCM4 MEIS2 MELK MGP MKI67 MPC2 MSH2 MSMB MT1E MUC1 MYB NAT1 NBN
NCAPD3 NCAPG NCAPG2 NDC80 NEK2 NFIB NHERF1 NME4 NMU NPY1R NR2F1 NR2F2 NUSAP1 OGN OIP5 OLFM1 PAFAH1B3 PBK PBX1 PCLAF PCNA PCP4 PDGFRL PDZRN3 PEX11A
PLK1 PLK4 PLS1 PNMA8A POLE2 POLG2 PRKAR2B PSIP1 PSRC1 PTGDS PTGIS RACGAP1 RAD54B RARRES2 RBM3 RFC3 RFX5 ROBO1 RRM2 RTN3 SERPINA3 SFRP4 SH3BGRL SLC39A6 SMC2
SMC4 SMS SPC25 SPDEF STIL STMN1 SULF1 TFAM TFDP1 TFF3 TFPI2 THBS1 TMEM14A TMPO TOP2A TRIM22 TRIP13 TSPAN13 TSPAN4 TSPAN6 TTK TUBA1A TUBB TYMS UBE2C
VCAN VRK1 ZWINT
